Organism: Homo sapiens
Source: Enrichr library LINCS L1000 Chem Pert
Set type: genes differentially expressed after treatment with a drug or compound
Resource: https://clue.io/

Up-regulated or higher (157):
TOX4, WFDC8, NEU2, AGER, KDM4A, DDX31, ITGB6, ITIH4, CCND2, NR2E3, ATP6V0A1, INKA2, KCNJ12, PIH1D1, TANK, NCR3, PLCE1, LTBR, KCNJ3, DCAF11, DKFZP434A062, CAPG, KRT10, CPD, DTNA,
ADCK2, PRUNE1, GRM1, PTMA, DICER1, PRAMEF11, PNP, UBAP2L, TCP10L3, PPIA, FBXO24, PRKCI, NR0B2, OPRPN, DYRK2, DOCK6, PTPRC, ATP2B3, GLRX, PHC1, KAZALD1, KCTD7, DTX2, IL16, COX7C,
IFNA14, HIC2, SPICE1, TCF3, COPS7B, TCP11L1, ENPEP, BTF3P11, IDH3G, ZNF329, ZBTB24, MARS1, ATP6V0A2, LMX1B, ARHGAP33, PAGR1, HTR5A, LOC145678, APOA1, RTN3, HSPG2, KIF18B, OGT, HACL2, DPT,
LAMP2, PPFIBP2, HUNK, ARSD, BRD3OS, NPHS1, TEAD3, NR4A3, NOS2, INF2, SIGLEC8, KBTBD11, ARHGAP22, LOXL2, ENDOU, LIG3, TAX1BP1, INPP5B, PIP, KCND3, HAVCR1, NR0B1, MAP4K1, PATJ, P2RY2,
HES1, PRPF18, SEPTIN6, ALDH1L1, ZNF407, ITGB5, IGFBP6, LAMB4, MAPRE3, TBC1D1, TNFAIP8, PPP1CA, CLCN4, LAMA2, TM9SF1, ITGB4, KLHL26, JUN, TLL2, ARHGAP19, DNASE1L2, ALPK1, AASS, DDB1, ACOX1,
CEP76, TBC1D9B, COCH, PAX4, HERC6, INPP5D, PIP4K2A, TCF12, CCKBR, TM4SF1, PTPRJ, BCL7C, ATP5MJ, HUS1, CDKN2A, PGGT1B, ITM2B, PRAF2, NRXN2, NPY, NPAS2, IDH3B, ITGA2B, PRR14, LHCGR,
KAT8, NTRK2, KCNQ2, TAF1A, PADI3, PTPRB, POU3F2

Down-regulated or lower (141):
- CRB1 (crumbs cell polarity complex component 1)
- SATB1 (SATB homeobox 1)
- FFAR3 (free fatty acid receptor 3)
- OXCT1 (3-oxoacid CoA-transferase 1)
- ARID4A (AT-rich interaction domain 4A)
- GGCX (gamma-glutamyl carboxylase)
- C2CD2 (C2 calcium dependent domain containing 2)
- DHRS2 (dehydrogenase/reductase 2)
- SYPL1 (synaptophysin like 1)
- GGTLC2 (gamma-glutamyltransferase light chain 2)
- BEX4 (brain expressed X-linked 4)
- ARPP19 (cAMP regulated phosphoprotein 19)
- ADGRB3 (adhesion G protein-coupled receptor B3)
- LIPA (lipase A, lysosomal acid type)
- HROB (homologous recombination factor with OB-fold)
- CREBBP (CREB binding lysine acetyltransferase)
- ZMYM2 (zinc finger MYM-type containing 2)
- MOK (MOK protein kinase)
- GTF2A1 (general transcription factor IIA subunit 1)
- RXYLT1 (ribitol xylosyltransferase 1)
- EPO (erythropoietin)
- FKBP4 (FKBP prolyl isomerase 4)
- STAT5B (signal transducer and activator of transcription 5B)
- GAREM1 (GRB2 associated regulator of MAPK1 subtype 1)
- CCL18 (C-C motif chemokine ligand 18)
- BCAT1 (branched chain amino acid transaminase 1)
- IQGAP1 (IQ motif containing GTPase activating protein 1)
- COQ8A (coenzyme Q8A)
- AKR1C1 (aldo-keto reductase family 1 member C1)
- TMCO1 (transmembrane and coiled-coil domains 1)
- COL8A1 (collagen type VIII alpha 1 chain)
- CD47 (CD47 molecule)
- GFPT1 (glutamine--fructose-6-phosphate transaminase 1)
- ADORA1 (adenosine A1 receptor)
- MBNL1 (muscleblind like splicing regulator 1)
- GNG11 (G protein subunit gamma 11)
- ASPHD1 (aspartate beta-hydroxylase domain containing 1)
- FGFR2 (fibroblast growth factor receptor 2)
- HTATSF1 (HIV-1 Tat specific factor 1)
- CROCC (ciliary rootlet coiled-coil, rootletin)
- GDI2 (GDP dissociation inhibitor 2)
- ADAMTS2 (ADAM metallopeptidase with thrombospondin type 1 motif 2)
- HMG20B (high mobility group 20B)
- CACNB1 (calcium voltage-gated channel auxiliary subunit beta 1)
- PHKG2 (phosphorylase kinase catalytic subunit gamma 2)
- JADE2 (jade family PHD finger 2)
- IFNA2 (interferon alpha 2)
- SLC25A14 (solute carrier family 25 member 14)
- NNT (nicotinamide nucleotide transhydrogenase)
- CD6 (CD6 molecule)
- PRR15L (proline rich 15 like)
- KIF14 (kinesin family member 14)
- MNAT1 (MNAT1 component of CDK activating kinase)
- NR1I2 (nuclear receptor subfamily 1 group I member 2)
- INTS15 (integrator complex subunit 15)
- SMNDC1 (survival motor neuron domain containing 1)
- ATXN1 (ataxin 1)
- CEP57 (centrosomal protein 57)
- CBS (cystathionine beta-synthase)
- CAPNS1 (calpain small subunit 1)
- GFER (growth factor, augmenter of liver regeneration)
- ATP4A (ATPase H+/K+ transporting subunit alpha)
- AOX1 (aldehyde oxidase 1)
- FGF18 (fibroblast growth factor 18)
- NUS1P3 (NUS1 pseudogene 3)
- KLHL21 (kelch like family member 21)
- CYRIA (CYFIP related Rac1 interactor A)
- BABAM2 (BRISC and BRCA1 A complex member 2)
- CA14 (carbonic anhydrase 14)
- ADM (adrenomedullin)
- CALM1 (calmodulin 1)
- CTRB2 (chymotrypsinogen B2)
- BACE2 (beta-secretase 2)
- CSNK2A1 (casein kinase 2 alpha 1)
- MISP (mitotic spindle positioning)
- PRR7 (proline rich 7, synaptic)
- FOXO4 (forkhead box O4)
- EHMT1 (euchromatic histone lysine methyltransferase 1)
- ANKRD55 (ankyrin repeat domain 55)
- ZNF862 (zinc finger protein 862)
- ESRRA (estrogen related receptor alpha)
- ALAD (aminolevulinate dehydratase)
- IARS2 (isoleucyl-tRNA synthetase 2, mitochondrial)
- CLN3 (CLN3 lysosomal/endosomal transmembrane protein, battenin)
- NGRN (neugrin, neurite outgrowth associated)
- CDC25A (cell division cycle 25A)
- NIPSNAP1 (nipsnap homolog 1)
- CLXN (calaxin)
- HESX1 (HESX homeobox 1)
- COMT (catechol-O-methyltransferase)
- GABRA4 (gamma-aminobutyric acid type A receptor subunit alpha4)
- DNAH3 (dynein axonemal heavy chain 3)
- APOC2 (apolipoprotein C2)
- EP300 (EP300 lysine acetyltransferase)
- CD81 (CD81 molecule)
- COASY (Coenzyme A synthase)
- CEP83 (centrosomal protein 83)
- PLOD3 (procollagen-lysine,2-oxoglutarate 5-dioxygenase 3)
- SOX11 (SRY-box transcription factor 11)
- CENPE (centromere protein E)
- CASP2 (caspase 2)
- ASMT (acetylserotonin O-methyltransferase)
- ARHGAP25 (Rho GTPase activating protein 25)
- IKBKE (inhibitor of nuclear factor kappa B kinase subunit epsilon)
- PTK2B (protein tyrosine kinase 2 beta)
- CACNA1I (calcium voltage-gated channel subunit alpha1 I)
- CPNE1 (copine 1)
- RALA (RAS like proto-oncogene A)
- ABHD2 (abhydrolase domain containing 2, acylglycerol lipase)
- NPRL2 (NPR2 like, GATOR1 complex subunit)
- CACNG5 (calcium voltage-gated channel auxiliary subunit gamma 5)
- STAT1 (signal transducer and activator of transcription 1)
- CAPRIN1 (cell cycle associated protein 1)
- CLDN18 (claudin 18)
- DAXX (death domain associated protein)
- CCNT2 (cyclin T2)
- FBXW7 (F-box and WD repeat domain containing 7)
- NPC1 (NPC intracellular cholesterol transporter 1)
- DEGS1 (delta 4-desaturase, sphingolipid 1)
- ATXN7L1 (ataxin 7 like 1)
- CYFIP2 (cytoplasmic FMR1 interacting protein 2)
- CYP1A1 (cytochrome P450 family 1 subfamily A member 1)
- LSM5 (LSM5 homolog, U6 small nuclear RNA and mRNA degradation associated)
- TSPAN3 (tetraspanin 3)
- ATP6V1D (ATPase H+ transporting V1 subunit D)
- FAM13A (family with sequence similarity 13 member A)
- LRP10 (LDL receptor related protein 10)
- BLMH (bleomycin hydrolase)
- AP3S2 (adaptor related protein complex 3 subunit sigma 2)
- CASKIN2 (CASK interacting protein 2)
- RECK (reversion inducing cysteine rich protein with kazal motifs)
- BNC2 (basonuclin zinc finger protein 2)
- SOCS2 (suppressor of cytokine signaling 2)
- DEPDC5 (DEP domain containing 5, GATOR1 subcomplex subunit)
- CALB2 (calbindin 2)
- ANKRD12 (ankyrin repeat domain 12)
- COPS7A (COP9 signalosome subunit 7A)
- APEH (acylaminoacyl-peptide hydrolase)
- ASB1 (ankyrin repeat and SOCS box containing 1)
- CRYZ (crystallin zeta)
- CISD1 (CDGSH iron sulfur domain 1)

Set: CPC006 HT29 24H-16-hydroxytriptolide-0.08
